Organism: Homo sapiens
Source: Enrichr library RNAseq Automatic GEO Signatures Human
Set type: genes differentially expressed between conditions of a GEO RNA-seq study

Up-regulated or higher (250):
ABCG1, ABI1, ABTB3, ACBD3, ADIPOR1, ADM, AFF2, AK6, AKT3, ALDOC, AMPH, AOC3, ARF1, ARFGAP3, ARHGAP19, ARIH1, ARK2C, ARL3, ASTN1, ATF3, ATF5, ATN1, ATP6V1E1, ATXN2L, BHLHE41,
BICD1, BRD2, BRINP2, BTBD1, BTG1, C1orf198, C1orf21, CA9, CALML4, CCND2, CCNI, CCSAP, CD55, CDH23, CDHR1, CDK2, CDT1, CEP170, CGREF1, CHSY1, CIRBP, CNIH3, CNIH4, CNN2, CRABP1,
CRKL, CS, CTB-63M22.1, CWF19L1, CXCL8, DAZAP2, DDIT3, DDR2, DDX24, DDX59, DESI2, DGCR5, DUSP16, DUSP5, EBF3, EEF1A1, EFHD1, EIF3A, EIF3L, EMX2, ENO2, ENTHD1, EPHB1, EPHX1, ERO1B,
ETV5, EXO1, FBLN5, FBN2, FGFR3, FMN2, GAD1, GADD45B, GAL, GAPDH, GDI2, GEM, GLUD1, GNAO1, GNG4, GPBP1, GPM6B, GPRC5A, GRIN3B, GTSE1, HACD4, HECA, HERPUD1, HHAT, HIC2,
HILPDA, HMGA1, HMGCR, HMGCS1, HNRNPL, HSP90B1, HTR1B, ICAM5, IDI1, IER2, IL32, INHBE, INSM1, IPO5, IRS2, IRX3, ITGA5, ITPKB, IVNS1ABP, JUNB, JUND, KAT8, KCNK1, KCNMA1, KIF21B,
KLF6, KMT5A, KXD1, LCP1, LDLR, LGALS8, LHX4, LRRC49, LTA4H, MAFF, MAP1B, MAP2K7, MAPK11, MAST4, MASTL, ME1, MEX3B, MFGE8, MGST1, MIDN, MLLT11, MTA1, MUC16, MXI1, NAB2,
NALCN, NAP1L1, NFKB2, NIBAN1, NID1, NMNAT2, NPTXR, NR2F2, NR4A1, OTUD1, P4HA1, PAPSS2, PARVB, PCBP2, PHF21B, PHLDA1, PIM1, PIM3, POU6F1, PPP1CC, PPP1R15B, PPP1R18, PRC1, PTX3, RAB4A,
RACGAP1, RAPGEF3, RASL10A, RBM20, RBM34, RBP4, RET, RGS10, RGS2, RGS7, RHOB, RNF41, RNPEP, RNPS1, RP11-382A20.3, RP4-756H11.5, RP5-862P8.2, RPL18A, RPL36, RPL37, RPS15, RPS15A, RPS17, RPS24, SCARA5,
SDC4, SDE2, SEC23B, SF3A2, SH3BGR, SIPA1L2, SLC25A3, SLCO3A1, SMIM26, SMIM7, SNHG32, SNRPA1, SPRY4, ST13, STX2, SYNE3, TBX1, THBD, TIMP3, TLE3, TLX1, TMBIM6, TMEM259, TMEM59L, TNF,
TNFRSF9, TNPO2, TOB2, TOMM20, TP53BP2, TPBG, TPM4, TPTEP1, TRIB3, TRIP10, TTC13, TUBA1A, UBE2QL1, UBE2T, UNC5B, VDAC2, VIM, WSB2, XBP1, XRCC6P1, ZDHHC22, ZEB1, ZIC5, ZRANB1, ZSWIM6

Down-regulated or lower (250):
CRYBG1, GTF2H1, MAOB, PARS2, SLC25A13, POLR3C, PTGFR, TAL1, WDR31, STOM, DTD2, OAS3, TRPC6, CNTN1, CXXC4, UPRT, FAM86EP, CTC1, PCDHGB5, ZNF287, CCDC110, DOLK, MAN1A2P1, C14orf39, PCYOX1L,
SLC4A10, EDNRB, ARPC4, RAB32, SDAD1P1, PPP1R10, CDH1, PTPRZ1, GBP2, GIPC3, ACVR1C, TDRD12, VPS50, AGTR1, ERAP1, LRRN1, GRID2, ZER1, NCOA5, ZNF658, BCDIN3D, B3GALT6, ABCA8, PCDH10, WNT16,
DNAJC30, THEM4, KRT17, ANKIB1, CTD-2331H12.8, CYP2U1, CFAP157, UTP14A, PSME3, DTX3L, SLCO4C1, DAPK1, DPP4, ZNF486, ZCCHC12, SPARC, CSTF3, AGGF1P2, DNAAF19, SLC38A4, ANKS6, SLC30A6, GPRASP1, MBLAC2, PTCHD1,
ZSWIM5, FLG, RELN, WASHC5, CALHM5, ID2, ACSL1, SYK, PEX10, PPP2R1B, WDR77, TGFBRAP1, SULT1C4, NEK9, IQCH, PSKH1, ARHGEF37, ZNF583, OPRK1, TAC1, BTC, SACK1H, INTS9, TTPAL, TRNP1,
TUSC1, ZNF229, RECQL5, FAM149A, ZNF594, GBA1, TCTA, ZNF883, HYDIN, COL3A1, ZNF613, FOCAD, AL589743.1, TLR3, KDF1, QTRT2, AMIGO1, ARHGEF39, DNAJC11, TMEM177, ZNF599, TRAPPC11, PDE3B, PRIMPOL, IL18R1,
ALDH1B1, IARS1, TRIM14, LRRC37A17P, ZNF41, IFIH1, ZNF551, VGLL2, SLC16A13, ZIK1, ZNF233, TBC1D13, ZNF606, CLVS2, RERG, IKZF2, HLA-DOA, RP11-27I1.4, PAFAH2, MTHFR, FAM120A, ZNF532, EHHADH, UGT3A2, EMC10,
EPN2, SKA3, SIRT3, ZFHX2, ZNF181, SLC2A10, SLC27A6, NAA40, FRMPD4, TOR1B, ZNF544, MECOM, ZNF252P, CYB561A3, NOL9, ERAP2, FAF2, CHST9, ZNF691, DHDDS, NCBP1, ZNF510, ALDH1A1, MLH3, PLPP6,
TEX261, LRAT, ERVMER34-1, SSH3, GINS4, PGR, CYP4V2, TMEM80, CA5B, HOMEZ, NSMAF, EMC3-AS1, SAMD9, MOCS3, LRRC9, KRCC1, TRIM5, CYRIA, PAFAH1B1, SFRP2, ZBED8, GEMIN4, FAM187A, WDR81, ZNF416,
CC2D2A, TADA2A, ZNF320, IPO5P1, ECPAS, MEOX1, TIGD6, IGLON5, TMC4, USP40, SLC38A10, ACADL, CPT2, NMNAT1, DDIT4L, ZFP62, DCBLD2, IKZF1, CABLES1, PTPN3, SEMA3G, PRMT6, FERMT1, RWDD2B, RARS1,
EPHA6, PFKFB4, SLC7A3, PON2, BRCC3, ESRP1, MPHOSPH8, FBXL17, DNAAF10, NPBWR1, SNX25, MYC, NCDN, LCMT2, AC011043.1, IGSF10, ZBTB38, SYT1, B4GALT7, ZNF600, CDCP1, KRT8P12, CTR9, UBE2D4, ZNF549

Gene list: Induction Yap5Sa-Gfp Ngfp Flipintrex293 GSE123296 1
Study: GSE123296
